Organism: Homo sapiens
Source: Harmonizome dataset LINCS L1000 CMAP Chemical Perturbation Consensus Signatures
Set type: small molecule perturbation
Association: gene-small molecule associations by differential expression of gene following small molecule perturbation
Measurement: gene expression by L1000 assay

Increased expression (235):
TERF2IP, PPP6R3, ITM2C, ATP5F1B, ELOA, POLR2C, HEXIM1, SNRNP25, ZFP36L2, SRPK3, EMILIN1, NDUFS3, SOSTDC1, MED9, COX8A, TPD52L2, MYL1, PSMD3, TPX2, CLTCL1, ACTR5, KIF20A, CEP104, CORO1B, ECE2,
PRPF6, KCNH2, WRAP53, ARL3, CNR2, POLB, FXYD1, AGPAT1, CCDC15, HIF3A, KCNN3, NDUFB8, GRHPR, MYL6, CAPZB, KREMEN2, PPP2R5D, HIVEP3, PLPBP, GCK, DHTKD1, ERCC6L, APLP1, DLX2, EIF2B1,
MKI67, NDN, GPR153, NOC2L, MYOG, TYW1, POLR2L, CENPA, SENP5, ACHE, DPF3, NECAP2, HAUS5, ARHGAP25, CSTF2, GID8, RBM14, USP13, CRKL, DIDO1, SMPD1, CREG1, GAL, ERLIN1, ZNHIT1,
SZRD1, EIF3I, A1CF, CDC25C, LLGL2, PLD3, DDX27, MYL4, CCDC28B, IK, CDC6, SGTA, VSTM4, PDK2, GALNS, SULT4A1, PSMD1, AP2S1, RECQL4, PKMYT1, ZW10, PRDM12, MAP7D3, GTF2A1, ARHGAP19,
GALR3, NCAPH, SCN4A, AHDC1, DLK1, ATOH1, FCER1G, CRELD1, CAMK2B, FAU, FKBPL, STIM1, VAMP3, GSK3A, AGO3, SAE1, MCM10, DNAH6, VAMP5, CD2BP2, ABHD17A, BLM, PPP2R5A, CHST8, REEP2,
CENPE, APBB1, ATP6V0A1, DDX24, CDCA8, DDX49, NOSIP, ZNF507, PEBP1, KCTD2, KIF4A, CALB2, OTUB1, UBAC1, NAB2, COX6A1, VASH1, OGFR, UGT2A3, HDAC1, H2BC3, HTR6, LSM1, CDK5, DBP,
SYP, A2M, MVB12B, RAG2, UBE2S, CRHR1, EXT2, CTSG, SNAP29, CHIA, PRAMEF10, DCTN3, HOXC11, GRIN2C, SNX6, DRC9, PSMD9, RNF114, ALAS1, ASCL3, GLT8D2, USP39, RIOK2, CCNF, DDOST,
PSMA7, MYH8, ADAMTS7, YKT6, FXR2, FAF1, MPHOSPH10, MRPL40, TBC1D2B, MAST2, LTK, RSPH14, BSCL2, HOXA4, GNRHR, KIR2DS4, ACTN3, RIC8B, SLC9A1, VCPIP1, PRAF2, SIRT4, RAB5C, RNF10, TMEM132A,
SH3BP1, CNP, NXPH4, MAP1A, INA, BAZ1B, RNF123, SAFB2, H1-4, MIS18A, NTAN1, PPFIA1, GLRX5, HARS1, ADTRP, COX17, S100B, IFIT1, LZTR1, MYOD1, FKBP15, MYH3, ASB6, ARPC1A, P3H1,
VPS33A, ECI2, PTTG1, CD300C, KDM1A, TXN2, SHQ1, CHUK, TOR1B, IGFALS

Decreased expression (232):
C1orf56, NEAT1, BAZ2B, GOLPH3, TRIB1, TTC9, DUSP4, SOS2, ARID5B, AMIGO2, TAOK1, ADAM17, DAPP1, GSDME, SEMA3C, ARF6, RGS17, AGFG1, FBXW12, NAMPT, SLC7A11, S100A2, BMAL2, KCNK1, MAP2,
SHC3, ARAP3, SLC4A7, MYC, SLC30A9, SUPT7L, SEH1L, ZKSCAN7, MARCKS, IER3, IRS1, NOTCH2NLA, PHLDA1, PTBP2, CD55, WWP1, ZNF160, RTRAF, MAP3K9, BBIP1, PODNL1, IGF1R, CCDC91, ALPK1, TARS1,
REV1, BICD1, PKD2, SGSM2, ALG13, NCF2, IL15, TLK1, NEDD9, PDXK, PGGHG, CAPZA1, KATNBL1, MUC1, IL20RA, ATRX, SAV1, E2F3, MCL1, TSEN2, TIMM9, PLXNB1, ZNF721, METTL25B, CASP8,
PIEZO2, DIP2A, GRK4, VCPKMT, MGAT2, WDR43, SULT1C2, TTC19, ZNF208, SRR, TMEM33, SMAD2, NOL8, EOGT, ZNF354A, FAS, ZNF623, CCT6B, KHNYN, CASP6, NOAZFP, RBM6, CEP68, RASAL2, NFIB,
CHM, PLEKHS1, FZD3, CTBP1, MAP4K5, NEIL1, NEMF, FHIP2B, NCBP3, PRDM5, RUFY2, BACH1, RHOQ, SLC12A8, ZNF112, ZNF334, NUDT13, CNOT6, PLCB1, TNFRSF9, L2HGDH, POLI, LACTB2, PHLDA2, IBTK,
BHLHE41, SINHCAF, ATF1, TMEM50A, CYREN, GNPDA1, POMT2, MANSC1, USP3, HNRNPDL, IRAK1, NUP210, SUCLA2, SPG11, ODR4, TCHH, NPIPB3, EIF4E, AFDN-DT, CDH18, UBE2K, SGCE, RAB28, SLC24A1, FHL2,
DKK4, TRIM22, VEGFA, ADGRG1, SHLD2, LY75, SP2, NSMAF, TBC1D9, FZD6, TANC2, FOXN3, ADO, AP1G2, CORO2A, TMEM268, UBASH3A, ATP8B1, OPN3, VPS13C, METTL9, BHLHE40, CETN3, AP5M1, HKDC1,
LINC01565, MTCL2, ZNF33B, ZNF611, DMC1, SLC7A1, ANXA3, SMS, KRT8, CCDC90B, ZNF665, ALDH5A1, PRND, TRIP10, NUCKS1, ABCA4, ATP11B, GPRC5B, CAMSAP2, PILRB, MFSD6, KLHL28, CAPRIN2, DELE1, ADSS2,
ABCA5, PTPRG, TUBGCP4, MAK, INPP4B, SLC37A1, CRIM1, DENR, MAB21L4, DUSP5, HAUS2, THAP10, SLC34A2, CDC42EP3, SMIM14, PALB2, ATXN1, PANK2, ALDH3A1, S1PR1, JRKL, NAB1, ENC1, TUSC3, PARP3,
PTGS2, PCNX1, DMAC2L, NTAQ1, CDKN2AIP, PPIF, BTBD18

Set: BRD-K02802091
